AB-39-ED84_0.1uM
Homo sapiens, Harmonizome dataset NIBR DRUG-seq U2OS MoA Box Gene Expression Profiles

Dose=0.1uM, (+)-Ketoconazole, Antifungal;CYP inhibitor targeting CYP2D6, CYP3A5, CYP24A1, CYP21A2 (Novartis, 456201)

Link: https://pubchem.ncbi.nlm.nih.gov/compound/456201
Set type: drug perturbation
Association: gene-drug perturbation associations by differential expression of gene following drug perturbation
Measurement: gene expression by RNA-seq

Decreased expression (2):
TRADD PNN
